Organism: Homo sapiens
Source: Enrichr library SysMyo Muscle Gene Sets
Set type: genes differentially expressed in disease samples or models against controls
Resource: http://sys-myo.rhcloud.com/

Up-regulated or higher (300):
1700007K13RIK, 1700007L15RIK, 1810011O10RIK, 2810408B13RIK, 3110056K07RIK, 4833427G06RIK, 4930467D21RIK, 4930518I15RIK, 4930539J05RIK, 6720489N17RIK, 9230110C19RIK, A230073K19RIK, A530064D06RIK, ACP3, ADAM4, AI504432, AK129341, ANGPT1, APOL9B, APOO, ARHGAP18, ASPN, BIVM, CA3, CAMK1D,
CASP1, CASP4, CCDC80, CCL8, CD200, CD200R1L, CD24, CD34, CD36, CD38, CD46, CD53, CDC5L, CEP290, CETN2, CFAP36, CHST15, CLIP3, CMAHP, CP, CRYBG1, CSF2RB, CXCL13, CXCR6, CYP3A41B,
DCUN1D3, DEPTOR, DNALC1, DPT, DYNC2LI1, EDIL3, EDNRA, EGR3, EIF5A2, ELOVL4, ELOVL7, EMB, ENPP1, ENPP2, ENPP3, ERMP1, FAM171B, FAT4, FBN1, FKTN, FMNL2, FNDC1, FNDC3A, GADD45A, GM10145,
GM10224, GM10373, GM10509, GM10808, GM12800, GM13157, GM13212, GM13242, GM13981, GM14325, GM14623, GM15051, GM15910, GM16340, GM19269, GM19692, GM19967, GM20235, GM20257, GM20559, GM21933, GM3014, GM3143, GM3325, GM4924,
GM5595, GM5643, GM567, GM6330, GM7968, GNPNAT1, GPM6B, GPNMB, GSTK1, GT(PU21)140IMEG, GULP1, H2-T23, HAS2, HDAC9, HDC, HGF, HMGN3, HPGD, IFI204, IFITM6, IFT25, IL1RN, IL33R, IL36G, INTS6L,
ITGB8, KANSL1L, KLF9, KLHL24, KLRB1A, LAMA2, LANCL3, LCE3D, LGALS3BP, LOC100038987, LOC100041877, LOC100048499, LOC100503048, LOC100503254, LOC100503496, LOC100505027, LOC101055680, LOC101055691, LOC101055730, LOC101055822, LOC101056152, LOC101056165, LOC101056180, LOC101056458, LOC101056605,
LRRC17, LRRC4C, LY6C1, MACC1, MACROH2A1, MAGEA3, MCG1038069, METTL18, MGP, MICU3, MIR140, MIR16-2, MIR181B-1, MIR188, MIR1929, MIR19B-2, MIR221, MIR24-1, MIR29A, MIR350, MIR99A, MIRLET7D, MIRLET7F-1, MNDAL, MORN2,
MRGPRF, MTCL3, MYL1, NAP1L2, NEDD9, NMNAT2, NR4A2, NREP, NXF7, OGN, OLFR1034, OLFR1383, OLFR293, OLFR58, OLFR628, OLFR668, OLFR728, OLFR775, OLFR800, OLFR847, OLFR871, OLFR878, OLFR9, OMD, PAPPA,
PCDH18, PCDHB17P, PCDHB21, PCYT1B, PDCD4, PENK, PHEX, PHXR4, PI15, PI4K2B, PIEZO2, PIK3R1, PLA2G7, PLAT, POSTN, POT1B, PPIH, PPIL6, PPIP5K2, PRG4, PRR9, RAB39B, RAP2C, RBM12B2, RGS2,
RHOJ, RHOX2D, RNF122, RPS15A-PS6, RPS19-PS3, SACK1B, SAMD12, SDC2, SELENOP, SELP, SEMA3D, SERINC5, SERPINB9D, SERPINB9F, SESN3, SETD7, SF3B4, SGK3, SH2D1B1, SLC16A4, SLPI, SNRPC, SNX7, SPON2, SPRR4,
ST6GAL1, STK38, STMN4, SULF1, SVS3A, TAAR8B, TAS2R143, TAX1BP1, TECRL, TENM3, TGM5, THAP2, TLR6, TMEFF2, TMEM123, TMPRSS11BNL, TMPRSS11F, TNC, TXNDC16, UGDH, UGGT2, ULBP1, USP17LA, USP25, VAV3,
VCAN, VDR, VMN1R18, VMN1R53, VMN2R50, VMN2R79, VNN1, WDR19, WIPI1, XRN1, YPEL2, ZBTB18, ZFP287, ZFP52, ZFP600, ZFP62, ZFP758, ZFP799, ZFP820, ZFP874B, ZFP935, ZFP943, ZFP947, ZFP955A, ZMYM2

Set: MGS221 C2c12 myoblast mbnl1 knockdown v control GSE29990
Study: GSE29990
